HDAC2_Deficiency_GDS2624_658_mouse_Embryonic heart
Mus musculus (genes given as human orthologs), Harmonizome dataset GEO Signatures of Differentially Expressed Genes for Gene Perturbations

Study: GDS2624
Link: http://www.ncbi.nlm.nih.gov/geo/query/acc.cgi?acc=GDS2624
Set type: gene perturbation
Association: gene-gene associations by differential expression of gene A following perturbation of gene B
Measurement: gene expression by microarray

Increased expression (193):
ABHD10, ACSM5, ADAM7, ADAT2, ADGRB3, ADSS1, AIF1, AIMP1, AKR7A2, ANO9, ANTXR1, APOO, ARG1, ASF1B, ASNS, ATRN, AXDND1, B3GALT4, BBOF1, BCL2L15, C1S, CAB39L, CACNG2, CAP1, CAPN10,
CARHSP1, CCNA2, CD274, CD81, CDKN2AIP, CFAP299, CIRSR, CLEC4C, CNGA4, CNGB3, CNIH3, CNR2, CST5, CTR9, CYB5R5, CYP1A2, DCHS1, DLK2, DMXL1, DNLZ, DSTYK, E2F1, ELAC2, ELAPOR2, EN1,
ENDOG, ENKUR, EPDR1, ERG, F9, FADD, FASTKD1, FBXO5, FEZF1, FMO3, FNDC8, FOSL2, FOXG1, FOXRED2, FUOM, FYN, GABRG3, GINS3, GLRA3, GNG7, GPAT2, GPR33, GPR63, GRK1, GRSF1,
GSDMD, HEBP2, HMOX1, HPCAL1, HPDL, IL3RA, INSC, INSRR, IP6K2, LHFPL3, LHX8, LOC100129924, LOC101929469, LOC285423, LRFN5, LRIT2, LY6G6D, LYG2, LZIC, MACC1, MBLAC2, MEGF6, MEIOB, METTL16, MIEN1,
MRPL1, MRPL2, MRPL50, MRPS14, MRPS28, MSS51, NCOA3, NECTIN2, NEIL1, NIPA2, NLRP5, NOP53, NOTUM, NOXRED1, NQO1, NR2C2AP, NRP1, NXF3, OOSP2, OR10A4, PCMTD2, PDC, PDCD6IP, PDE12, PDHX,
PDLIM1, PDZD9, PFDN1, PHF11, PHF23, PINK1, PIP5K1A, PKN3, PLCZ1, PNLIPRP1, PPP1R1A, PPP2R2B, PPP4R4, PRG2, PRPF4, PTN, PTPRT, PURB, RAB11FIP5, RADIL, RBP7, RBPMS2, RDX, REC8, RIBC1,
RORB, RPL21, RPS26, RPS28, SAMD14, SAXO4, SCAMP3, SEPTIN12, SET, SLC11A1, SLC25A14, SLC43A3, SOX21, SRPRB, ST6GAL2, STAG3, SUGP2, SYCP2, SYT16, TBR1, TERT, TLR5, TM6SF2, TMC4, TMEM74,
TMEM82, TNFRSF1A, TRIM47, TRPC6, TTK, UBQLN4, UMODL1, VIP, VNN1, VSIG10, WNT3, WTAP, ZBED5, ZDHHC19, ZNF217, ZNF483, ZNF804A, ZNF827

Decreased expression (282):
ACTA1 ADAM20 ADGRG2 ADTRP AGTR2 ALX3 AMPD1 ANKUB1 AP2A1 ARRB1 ASB1 ASPG ATP12A ATP1B4 ATP2A1 B3GAT2 BACH1 BARHL2 BECN1 BPIFB3 BRD8 C1QTNF3 CACNA1S CACNG1 CATSPERH
CCDC102A CCDC157 CCDC70 CCDC81 CCL24 CD209 CDC14A CDHR4 CDO1 CFAP65 CHCHD4 CHGB CHIC1 CIDEA CNMD CNTFR COL24A1 CPA6 CPN2 CPXM1 CTLA4 CTSH D2HGDH DBR1 DERL2
DIRAS2 DKK2 DMAC1 DMP1 DNAH6 DNAI3 E2F5 EDNRB EGFL6 EHMT2 EID3 ENTHD1 ENTPD4 EPHX4 EREG ERICH6 ERICH6B EVPL FAM47E FBXL20 FEM1A FOXP4 FPR1 FRMD8 FYB1
GABRA5 GABRQ GALNT12 GALNTL5 GARS1 GFI1 GFM1 GJA10 GJB1 GNB5 GOSR2 GPATCH3 GPR15 GPR180 GSDMC GSN GSTM1 GYS2 H2BW2 HAS3 HDAC2 HELQ HES7 HNRNPUL2 HOXC8
HOXD1 HRH4 HSD11B1 HSD17B1 HSPA2 HSPB3 IBSP IDS IGLON5 IL12RB1 IMMP2L INTS12 INTS5 ITGA6 IYD KCNH5 KCTD9 KLHL14 KLHL17 KLHL29 KMO KRT12 LARS2 LHCGR LMX1A
LRP1B LRRC52 LRRC69 LY96 LYN MACO1 MAEL MAGEA11 MARCHF5 MDFIC MED11 MED20 MEIG1 MID1IP1 MIOX MMEL1 MMGT1 MMP13 MMP9 MRGBP MRGPRX2 MRPL30 MRPS24 MS4A8 MTF2
MTFR1 MTHFS MUM1 MYBPC1 MYF5 MYF6 MYH1 MYH3 MYH8 MYL11 MYMK MYNN MYOG MYOT N4BP2 NCKAP5 NDUFAF4 NDUFB3 NDUFC1 NEB NEK3 NEK5 NLGN3 NME4 NPAS2
NPAS4 NPRL2 NR0B1 NTN4 NUDT7 NUP107 OBP2B ODAD3 OMD OPTC OR51B4 OR8A1 OXA1L PABPC5 PAH PAMR1 PAX6 PBX4 PDE4DIP PENK PEX11A PFDN6 PHLDB2 PLEKHA7 PML
PNOC POMK PPHLN1 PPP2R2D PRDM8 PRR23A PRSS46P PSMG3 PTRH2 RBM14 REG1A RIPPLY2 RLIM RNF144A RNF151 RPP30 RTN1 SAMM50 SCP2D1 SEC14L5 SIGLEC8 SIX1 SLC22A3 SLC22A7 SLC25A19
SLC26A11 SLC30A2 SLC35D3 SLC41A2 SLC9A4 SMIM8 SMTNL1 SNRNP25 SPATA33 SPATC1L SPOCK3 SPP1 SSMEM1 STAU1 STMN2 STX19 STX6 SULT1C3 SUMF1 SVEP1 SVOPL TEKT1 TICRR TLL1 TLL2
TLR1 TMCO2 TMEM132D TMEM14C TMEM150B TMEM185A TMEM91 TMLHE TMPRSS11D TMPRSS11E TNNC2 TNNT3 TOMM20 TTC23 TTC28 UBE2D4 UBE2U UBXN11 UCN UNC79 VIPR2 VKORC1L1 VSIG8 XCL1 XKR4
ZBTB7A ZBTB7C ZC3HC1 ZFP42 ZIC1 ZNF275 ZNF821
